# VSIG1

Organism: Homo sapiens
Source: Harmonizome dataset LINCS L1000 CMAP CRISPR Knockout Consensus Signatures
Set type: gene perturbation
Association: gene-gene associations by differential expression of gene A following perturbation of gene B
Measurement: gene expression by L1000 assay

V-set and immunoglobulin domain containing 1 (NCBI Entrez Gene Database, 340547)

Increased expression (249):
LCN2 NFATC3 LTF CCL20 PRKACB CASP10 OLFM4 DEFA4 SNCA CHI3L1 ENC1 MMP9 COG2 CDC42EP3 PDZK1IP1 ANO10 SLC44A4 CEACAM8 LGALS2 DCXR LPAR6 PRG2 SLC25A14 NSL1 LYZ
MT1F DEGS1 G3BP1 PRUNE2 REG1A ORC5 VNN1 MICAL2 ORC4 S100A12 AHSP ACP5 C1orf54 LST1 BPI RPS5 RNF167 CCL5 ARG1 CLGN GRWD1 HBD CD9 TXNDC9 NVL
PPP2R3C SLC5A6 SLC6A8 RAPSN MT1G TSNAX FABP6 TMEM106C CAMP MT1E RLIG1 PPP3CB PENK WT1 RNF144A NELL2 TCN1 GUK1 CRYM DNMT3A PRKCB IDH2 PDLIM7 EMP3 CD3D
TARP SLC4A1 TPSAB1 CHKB REG1B NIBAN1 ACTN1 ICAM2 ACP3 PLEKHO1 ALAS2 SMTN RHOB MGAM EXOSC4 DACH1 PLBD1 GALNT6 MMP7 KCTD12 CLCA1 SLC2A4RG LTB CD2 NPY
GPN1 KLHL21 UGCG XCL1 TMEM14B TMC5 MMP8 ERI2 BEX3 EMILIN1 CETN2 UAP1 MPO TCEAL1 MIOS NKG7 SRGN ARID4A SMURF2 TFPT FCN1 KLRB1 REG3A ITGAE TMEM158
PDLIM4 TRAPPC3 MLF1 DOCK4 LYPD1 PLCB1 PKIG HSD17B12 CRISP3 CYBRD1 AKR7A2 H1-0 RORA ARG2 PIEZO1 ACTL6A CD48 COX7A2L PHB2 MYCN COL9A2 SLC3A1 C1orf115 ACAT2 RAMP1
CSTA CD1E SMARCD2 VASP MLF2 PLN HGS SVIL CD7 TM7SF2 ANPEP MSRB1 CPVL FAM171A1 PAK1IP1 ENTR1 IL2RG ACAP1 SOCS1 CCNB2 PPP1R7 FXYD2 BIRC5 CXCL13 NUDT4
POLR1D EGOT FPGS SLC35A3 OSBPL8 FAR2 CYP1B1 DEFA6 POLR3B ZNF580 CCNB1IP1 DNAJC12 NDUFA9 ADAMDEC1 ADRA2A UROD ATG4B ODC1 CSRP3 GARS1 DYRK4 SV2A LSM2 PKM SLC37A4
STAT4 CD300A ANGEL2 KLK3 GCHFR CDC42 TIMM22 HP GALNT1 GTPBP8 TRAPPC2L MRPS10 PACSIN2 CHFR TSPAN1 ZDHHC4 MRPL2 CST7 PCYT2 GNPTAB CD1C DMBT1 GALNT11 EFHC2 FOXK2
SDHAF3 SNX6 RPS6KB2 IL18RAP GYG1 AIF1 SNRPB ENO2 ZNF410 C11orf21 S100A9 GALNT3 NQO1 CLEC10A ZNF274 MT1HL1 NANS INPP5A GNG7 G3BP2 MT1X VPS45 ZNF175 DENND1B

Decreased expression (248):
CASP2, PPARG, EIF2S3, FABP4, KRT23, PLAAT3, RGCC, CLU, ASPH, GNAS, AREG, NID2, EGR1, MET, ANXA1, MYOF, SPRR3, EIF5A, HSPA1A, COL15A1, SCD5, CXADR, PPL, ADM, NEAT1,
GOLGA8A, SERPINB5, FGF9, INHBB, CBX1, PNN, CFD, SEC14L1, SPTBN1, CPM, S100A10, ACKR3, DDX21, FDX1, PSCA, ADIRF, RAB1A, PCDH17, KRT13, RGS16, MGLL, EMP1, TPD52, MCM2, PTCH1,
SPATS2L, HSD17B2, MAP7, BHLHE41, ADAM10, ASAP1, CCNG2, MAGEA3, LIMCH1, APOLD1, RSRC2, DOCK9, FNDC3B, DSP, EMC2, UBXN7, IFIT1, OSTF1, OLFML2A, PODXL, TENT5A, TPBG, DTX4, PIEZO2, HNRNPL,
TXN, ATG3, CRK, MBD2, AKR1C2, TFDP1, PCDH9, SGCE, GREM1, PNISR, CASK, NRCAM, TNS3, ACTB, RASA4, RBBP4, PRDX1, TBCA, BEX1, OGT, SRSF5, PUF60, HSPB8, COL5A2, KRT7,
ANOS1, MECOM, HEATR1, IFIT3, USP7, UBR5, IFI27, CST1, RALB, RHOBTB3, ETS2, SLC39A6, VLDLR, GSTK1, TACSTD2, KRT8, EIF6, RTN2, EGFL6, SPARCL1, SYNGR3, PFKFB3, CEACAM5, OXTR, HEY1,
STC2, EHD3, KANK1, NCK1, CLIC4, RGS5, AKR1C1, ID2, MRPS30, VCL, GLT8D2, AKR1B10, GUSBP3, DDX17, ID1, SWAP70, EPB41L3, IGFBP5, MTCL1, CD200, FYN, NTRK2, RUNX1T1, CAV2, TM4SF1,
GAB2, LHFPL6, LAMB1, SERPING1, KLF6, EFHD1, MEG3, DNAJA1, CSRP2, NCOA2, F13A1, ATP6V1A, CDH1, THSD7A, TRIM16, CX3CR1, COLEC12, DHRS2, ARHGEF40, KRT17, SERINC1, ABHD17B, S100A2, MPZL2, RAB11FIP1,
APLP2, SCUBE2, TGFBR3, CA2, INSR, WNK1, OPHN1, ATP6V1C1, CRYBG1, SOX11, LCP1, PLPP2, CDK2, MRPS28, MAPK13, ME2, WEE1, SSR3, TFF3, MPDZ, RBMS1, ZMAT3, RET, SPINK1, CCN2,
MFAP5, NPY1R, EZR, NPIPB3, PLCB4, FNBP4, PBX3, FSTL1, TFPI, GABRE, NNT, F3, UBE2A, OAS3, GRP, IRS1, TCERG1, PCLAF, STT3A, PLXDC1, LUC7L2, BAG3, KLF4, IFI6, ZNF721,
MEF2C, CFH, STOM, CANX, EPS8L2, OPN3, SEMA6A, KRT15, FABP5, DDR2, ADCY9, CRYZ, LSM8, ADAM17, IFI44L, KCNJ15, ALDH1A1, MRPL18, HLA-B, RBM25, CDKN1A, ATP1B3, ELF1

Link: https://ncbi.nlm.nih.gov/gene/340547
